Organism: Homo sapiens
Source: CM4AI KOLF21J CRISPRi Gene Perturbation Atlas, Harmonizome

Up-regulated genes (264):
ABCA9, ABCC9, ACOX2, ACP4, ACTL7A, ADGRE3, ADH1A, AGAP2, AGT, AHDC1, ALDH3A1, ALDH3B1, ANKZF1, ANXA7, ARHGAP45, ARL11, ARL5C, ART4, ATP10D, ATPSCKMT, B4GALT4, BDKRB1, BORCS6, BRICD5, C11orf16,
C13orf46, C1orf202, C22orf42, C2orf72, C9orf43, CABP4, CABP7, CARD16, CBLN3, CCDC124, CCDC154, CCDC163, CCDC81, CCNL1, CD177, CD22, CDIN1, CELA2A, CELF3, CELF6, CEP295NL, CER1, CFAP144, CGB7, CHRFAM7A,
CIMAP1B, CIMAP2, CIMIP2A, CIROZ, CLCNKA, CLDN22, CLEC18A, CLEC4D, CLPSL2, CLRN1, CMC4, CNTN1, COL8A2, COMMD5, CPB2, CPLX1, CRYGN, CST11, CST5, CYP2C19, CYP39A1, DCAF12L2, DCST1, DENND6B, DIAPH1,
DIRAS2, DNAJC5B, DOK2, DOK7, DPM2, DRC12, DTNBP1, DUSP29, EDN1, ELAVL4, ERAS, ERFL, ERICH1, ESPNL, ETV2, EVPL, EYS, F7, FAM110B, FAM228A, FGF18, FGF23, FKBPL, FKTN, FLYWCH2,
FNDC11, FXYD3, FZD1, GABRA2, GALNT10, GARIN1A, GDNF, GFRAL, GFY, GGACT, GIPR, GPR26, GPR62, GPRASP1, GPRASP2, GPX2, GTF2A1L, GYPB, HBZ, HCK, HCN2, HCRTR1, HELT, HMSD, HSH2D,
ICAM2, IDI2, IGFL3, IL27, IL6, INVS, ITGBL1, ITIH6, IZUMO4, KASH5, KCNH3, KLK6, KSR2, LAMB4, LGALS4, LIMS1, LOC107986837, LOC124901449, LPO, LST1, LY6G5C, LY6G6D, LYL1, LYN, MAB21L1,
MAB21L3, MB, MEIG1, MEIS1, MIP, MS4A18, MUC1, MYOC, MYOZ1, MYZAP, NCOR1, NCR3, NHERF4, NOTCH2NLR, NOX3, NPSR1, NRBP1, OR10G3, OR1L8, OR52H1, OR56B1, PARD6A, PARP3, PCDHA13, PCDHGC4,
PFKFB4, PGAM2, PHLDA2, PHYHIPL, PLA2G2C, PLSCR2, PPP1R21, PPP1R27, PRB1, PRB4, PSCA, PSMA8, PTH2, PTPN20, PVRIG, RAC3, RAD21L1, RAG1, RAMACL, RAPSN, RASL11A, RSPO3, RUNX3, S100A5, SEC14L3,
SERINC3, SERPIND1, SERPINE3, SFRP4, SFTPB, SH2D7, SHE, SIGLEC1, SIGLEC5, SLC17A2, SLC17A6, SLC22A24, SLC26A9, SLC35A3, SLC38A11, SLC46A3, SLC5A9, SLC7A10, SLC9A2, SNX1, SPATA31G1, SPRR2F, SRPX2, STING1, STMND1,
SYNM, TAL2, TCP11, TDRD10, TDRD6, TEX52, TF, TFDP1, TGM1, THPO, TIE1, TMC2, TMEM215, TMEM240, TMEM41A, TNFRSF19, TNS4, TOX2, TP53INP2, TPPP3, TRIM15, UBE2U, UNC13C, UPK1B, UPK3A,
USP12, USP28, USP30, WDR72, WDR87, WFDC10A, WNT3A, YIPF7, ZBTB18, ZC3H11D, ZMYND15, ZNF287, ZNF831, ZNF98

Silenced gene: TUBB
